Organism: Homo sapiens
Source: Enrichr library Old CMAP
Set type: genes differentially expressed after treatment with a drug or compound
Resource: http://www.broadinstitute.org/cmap/

Up-regulated or higher (100):
- CACNA1A (calcium voltage-gated channel subunit alpha1 A)
- ALOX12P2 (arachidonate 12-lipoxygenase pseudogene 2)
- E2F4 (E2F transcription factor 4)
- APAF1 (apoptotic peptidase activating factor 1)
- ABHD8 (abhydrolase domain containing 8)
- MRPL41 (mitochondrial ribosomal protein L41)
- RPRM (reprimo, TP53 dependent G2 arrest mediator homolog)
- ITGB3 (integrin subunit beta 3)
- IL10RA (interleukin 10 receptor subunit alpha)
- INE1 (inactivation escape 1)
- SEMA5A (semaphorin 5A)
- THTPA (thiamine triphosphatase)
- ACSBG1 (acyl-CoA synthetase bubblegum family member 1)
- TNS1 (tensin 1)
- SEMA6D (semaphorin 6D)
- DNAJC28 (DnaJ heat shock protein family (Hsp40) member C28)
- STAB1 (stabilin 1)
- PHOX2A (paired like homeobox 2A)
- HIVEP3 (HIVEP zinc finger 3)
- CSE1L (chromosome segregation 1 like)
- ZNF37BP (zinc finger protein 37B, pseudogene)
- OAS1 (2'-5'-oligoadenylate synthetase 1)
- COPE (coat protein complex I subunit epsilon)
- RGS5 (regulator of G protein signaling 5)
- ARPIN (actin related protein 2/3 complex inhibitor)
- CLPS (colipase)
- PCDH9 (protocadherin 9)
- SIRT5 (sirtuin 5)
- CA5B (carbonic anhydrase 5B)
- ICOSLG (inducible T cell costimulator ligand)
- ZNF76 (zinc finger protein 76)
- OSMR (oncostatin M receptor)
- PCOTH (prostate and testis expressed opposite C1QTNF9B and MIPEP)
- PACS1 (phosphofurin acidic cluster sorting protein 1)
- AFDN (afadin, adherens junction formation factor)
- AMACR (alpha-methylacyl-CoA racemase)
- PRKAR2B (protein kinase cAMP-dependent type II regulatory subunit beta)
- AK5 (adenylate kinase 5)
- CNOT9 (CCR4-NOT transcription complex subunit 9)
- FGF22 (fibroblast growth factor 22)
- SV2C (synaptic vesicle glycoprotein 2C)
- FBXO21 (F-box protein 21)
- PML (PML nuclear body scaffold)
- CASP5 (caspase 5)
- PHLPP2 (PH domain and leucine rich repeat protein phosphatase 2)
- AR (androgen receptor)
- FAM204A (family with sequence similarity 204 member A)
- DNAJC4 (DnaJ heat shock protein family (Hsp40) member C4)
- HNRNPA3P1 (heterogeneous nuclear ribonucleoprotein A3 pseudogene 1)
- PCDHGA10 (protocadherin gamma subfamily A, 10)
- ABCC3 (ATP binding cassette subfamily C member 3)
- DEFB4A (defensin beta 4A)
- RIMS3 (regulating synaptic membrane exocytosis 3)
- DNAAF1 (dynein axonemal assembly factor 1)
- INHBC (inhibin subunit beta C)
- SEMA3B (semaphorin 3B)
- RAD51B (RAD51 paralog B)
- CRYGB (crystallin gamma B)
- UPF3A (UPF3A regulator of nonsense mediated mRNA decay)
- AP4S1 (adaptor related protein complex 4 subunit sigma 1)
- TRA (T cell receptor alpha locus)
- FRMD1 (FERM domain containing 1)
- SERHL2 (serine hydrolase like 2)
- CDK13 (cyclin dependent kinase 13)
- CD248 (CD248 molecule)
- TRMO (tRNA methyltransferase O)
- OMD (osteomodulin)
- TSNAXIP1 (translin associated factor X interacting protein 1)
- GNL3LP1 (G protein nucleolar 3 like pseudogene 1)
- IFI44L (interferon induced protein 44 like)
- L3MBTL1 (L3MBTL histone methyl-lysine binding protein 1)
- PYGO1 (pygopus family PHD finger 1)
- SIX2 (SIX homeobox 2)
- STK16 (serine/threonine kinase 16)
- APBA1 (amyloid beta precursor protein binding family A member 1)
- ONECUT2 (one cut homeobox 2)
- ING1 (inhibitor of growth family member 1)
- LGR5 (leucine rich repeat containing G protein-coupled receptor 5)
- VAV1 (vav guanine nucleotide exchange factor 1)
- NUDC (nuclear distribution C, dynein complex regulator)
- PCK1 (phosphoenolpyruvate carboxykinase 1)
- RLN1 (relaxin 1)
- MUC6 (mucin 6, oligomeric mucus/gel-forming (gene/pseudogene))
- KLK3 (kallikrein related peptidase 3)
- CELSR2 (cadherin EGF LAG seven-pass G-type receptor 2)
- OGDHL (oxoglutarate dehydrogenase L)
- GSTM5 (glutathione S-transferase mu 5)
- SLC6A8 (solute carrier family 6 member 8)
- HNF1A (HNF1 homeobox A)
- PRKCE (protein kinase C epsilon)
- CD1A (CD1a molecule)
- MMP16 (matrix metallopeptidase 16)
- EGR2 (early growth response 2)
- PICALM (phosphatidylinositol binding clathrin assembly protein)
- YIPF2 (Yip1 domain family member 2)
- CYP2C9 (cytochrome P450 family 2 subfamily C member 9)
- LOC100287008
- DAPK1 (death associated protein kinase 1)
- SFRP4 (secreted frizzled related protein 4)
- VPS13D (vacuolar protein sorting 13 homolog D)

Down-regulated or lower (100):
ZNF84, ST6GALNAC2, LOC171220, MT1M, HOMER2, MVD, DUSP10, IFI6, SIX1, RUSC2, FANCF, CPPED1, BTN3A3, STAG3L4, EGFL7, SH2D2A, ASIC3, SLC2A8, RCBTB1, GNG4, YY2, DTX2, H2BC10, GNG3, ANXA10,
TAGLN, SERTAD3, LSM14B, PTGES2, JAM3, APLP1, PCF11, MRM1, PENK, CCDC9, POLR3D, SLC5A2, LOC51152, NABP1, FAM120C, CYP2R1, OLFML2A, LOC100286972, H2AC13, CADPS2, NID2, SULT4A1, CHST8, SMARCD3, SGTA,
LOC150759, CNGB3, C1orf105, ZNF862, BTBD8, MTG1, RNPEPL1, ZNF804A, GALK1, FOXN2, GABRB2, GPX2, ZNF276, ZNF768, PRAMEF11, ZNF767P, CCT6B, MRAS, PRR7, GCNT2, GALT, NRTN, FGF23, CES3, KLF3,
MAGEB2, NMB, HSD17B2, RPL13P5, PCOLCE, SERPINI1, ZNF230, ALDH2, CRADD, RRP1, MFGE8, EPPK1, CCDC68, AMDHD2, INCENP, INPP5E, PC, LIPG, PRR15L, CTC1, CYP17A1, ZNF219, MOXD1, LOC729164, PITPNM1

Gene list: fluorocurarine-5741
